CPC008 MCF7 6H-vu0415556-1-10.0
Homo sapiens, Enrichr library LINCS L1000 Chem Pert

Set type: genes differentially expressed after treatment with a drug or compound
Resource: https://clue.io/

Up-regulated or higher (58):
- AAK1 (AP2 associated kinase 1)
- ABCG1 (ATP binding cassette subfamily G member 1)
- ADAR (adenosine deaminase RNA specific)
- AKR1C2 (aldo-keto reductase family 1 member C2)
- AP1S1 (adaptor related protein complex 1 subunit sigma 1)
- AP1S2 (adaptor related protein complex 1 subunit sigma 2)
- APLNR (apelin receptor)
- ARL4C (ARF like GTPase 4C)
- ATP6V0A1 (ATPase H+ transporting V0 subunit a1)
- ATP6V0A2 (ATPase H+ transporting V0 subunit a2)
- BIRC2 (baculoviral IAP repeat containing 2)
- BNIP3 (BCL2 interacting protein 3)
- C10orf95 (chromosome 10 open reading frame 95)
- CALCRL (calcitonin receptor like receptor)
- CAPN10 (calpain 10)
- CCDC144A (coiled-coil domain containing 144A)
- CCNA2 (cyclin A2)
- CD3E (CD3 epsilon subunit of T-cell receptor complex)
- CDKL3 (cyclin dependent kinase like 3)
- CEP68 (centrosomal protein 68)
- CH25H (cholesterol 25-hydroxylase)
- CHN2 (chimerin 2)
- CLOCK (clock circadian regulator)
- CLU (clusterin)
- COL18A1 (collagen type XVIII alpha 1 chain)
- COPS7B (COP9 signalosome subunit 7B)
- COPS8 (COP9 signalosome subunit 8)
- CRISP1 (cysteine rich secretory protein 1)
- DDX52 (DExD-box helicase 52)
- DHRS12 (dehydrogenase/reductase 12)
- DICER1 (dicer 1, ribonuclease III)
- DMTN (dematin actin binding protein)
- DPT (dermatopontin)
- DR1 (down-regulator of transcription 1)
- ENSA (endosulfine alpha)
- EPHX2 (epoxide hydrolase 2)
- ETV2 (ETS variant transcription factor 2)
- EXT2 (exostosin glycosyltransferase 2)
- FAM182B (family with sequence similarity 182 member B)
- FZD9 (frizzled class receptor 9)
- GHR (growth hormone receptor)
- GNAI3 (G protein subunit alpha i3)
- H2AX (H2A.X variant histone)
- HSPH1 (heat shock protein family H (Hsp110) member 1)
- IDUA (alpha-L-iduronidase)
- ISOC1 (isochorismatase domain containing 1)
- KIR3DL1 (killer cell immunoglobulin like receptor, three Ig domains and long cytoplasmic tail 1)
- LGR5 (leucine rich repeat containing G protein-coupled receptor 5)
- MELK (maternal embryonic leucine zipper kinase)
- MIA2 (MIA SH3 domain ER export factor 2)
- PLS1 (plastin 1)
- PTPRC (protein tyrosine phosphatase receptor type C)
- PTPRO (protein tyrosine phosphatase receptor type O)
- RAB31 (RAB31, member RAS oncogene family)
- TEAD3 (TEA domain transcription factor 3)
- TMEM109 (transmembrane protein 109)
- TTC23 (tetratricopeptide repeat domain 23)
- ZNF862 (zinc finger protein 862)

Down-regulated or lower (57):
- CREB3L1 (cAMP responsive element binding protein 3 like 1)
- MARS1 (methionyl-tRNA synthetase 1)
- DMAC2L (distal membrane arm assembly component 2 like)
- METTL4 (methyltransferase 4, N6-adenosine)
- ARID4B (AT-rich interaction domain 4B)
- CMAS (cytidine monophosphate N-acetylneuraminic acid synthetase)
- DCAF8 (DDB1 and CUL4 associated factor 8)
- PPFIBP2 (PPFIB scaffold protein 2)
- ARHGAP25 (Rho GTPase activating protein 25)
- CLCNKB (chloride voltage-gated channel Kb)
- ATG9A (autophagy related 9A)
- LOC100170939
- ACO2 (aconitase 2)
- ATP9A (ATPase phospholipid transporting 9A)
- IFNA2 (interferon alpha 2)
- FBXO11 (F-box protein 11)
- CASP1 (caspase 1)
- LOC100506162
- NUCB2 (nucleobindin 2)
- USP14 (ubiquitin specific peptidase 14)
- ACTR5 (actin related protein 5)
- ALX3 (ALX homeobox 3)
- HINT1 (histidine triad nucleotide binding protein 1)
- MVB12B (multivesicular body subunit 12B)
- GNG11 (G protein subunit gamma 11)
- DAXX (death domain associated protein)
- TUBB6 (tubulin beta 6 class V)
- PDE4DIP (phosphodiesterase 4D interacting protein)
- KCND3 (potassium voltage-gated channel subfamily D member 3)
- CCHCR1 (coiled-coil alpha-helical rod protein 1)
- RFX5 (regulatory factor X5)
- HSPA1A (heat shock protein family A (Hsp70) member 1A)
- PPIA (peptidylprolyl isomerase A)
- JMJD6 (jumonji domain containing 6, arginine demethylase and lysine hydroxylase)
- MNAT1 (MNAT1 component of CDK activating kinase)
- NR3C1 (nuclear receptor subfamily 3 group C member 1)
- ABHD4 (abhydrolase domain containing 4, N-acyl phospholipase B)
- METRN (meteorin, glial cell differentiation regulator)
- JPT2 (Jupiter microtubule associated homolog 2)
- CD84 (CD84 molecule)
- EPS15 (epidermal growth factor receptor pathway substrate 15)
- NMT1 (N-myristoyltransferase 1)
- P2RY13 (purinergic receptor P2Y13)
- CAB39 (calcium binding protein 39)
- CASP3 (caspase 3)
- ASGR1 (asialoglycoprotein receptor 1)
- ERAP1 (endoplasmic reticulum aminopeptidase 1)
- RPAP1 (RNA polymerase II associated protein 1)
- AKTIP (AKT interacting protein)
- LSM14A (LSM14A mRNA processing body assembly factor)
- CD3G (CD3 gamma subunit of T-cell receptor complex)
- NUSAP1 (nucleolar and spindle associated protein 1)
- UTP25 (UTP25 small subunit processome component)
- NOC2L (NOC2 like nucleolar associated transcriptional repressor)
- CACNA1I (calcium voltage-gated channel subunit alpha1 I)
- AAGAB (alpha and gamma adaptin binding protein)
- MOG (myelin oligodendrocyte glycoprotein)
